PLEK
Homo sapiens, Harmonizome dataset CM4AI KOLF21J CRISPRi Gene Perturbation Atlas

pleckstrin.  (NCBI Entrez Gene Database, 5341)

Set type: gene perturbation
Association: gene-gene perturbation associations by differential expression of gene A following perturbation of gene B
Measurement: gene expression by RNA-seq

Increased expression (211):
NTRK1 HES4 PNMA5 PDE7B PAX6 FAM90A1 GYPB GPR21 MYOM3 SLC23A3 HES7 OR1A1 NXPH3 HABP2 SRPX2 GJA3 GPR75 CARD16 FAM167B CHRND CHRNG COLEC10 LYZL6 C11orf87 C21orf140
C19orf67 ITIH6 RXRG SLC22A7 HES2 OR6J1 SGCA CD33 BCR LGALS9 ATOH8 SPRR1B FAM221B BIRC7 PTGER1 LRRC10B RGPD4 OCSTAMP MUC22 IL2RB NLRP9 SPATA31G1 CCN3 LTB4R2 TRPC7
MGAT4D FRG2C FMO2 PDF C1QTNF9B MYEOV CCDC187 CCDC190 CATSPERZ TBC1D3I FAM240A LRRC8C-DT REELD1 PNMA8C SRARP TMEM238L OR52P1 TMEM225B XKR3 UGT2B4 C1orf162 TMEM236 CATSPER3 OR8D4 MAG
C5orf52 PCDHA1 RLBP1 TAS2R5 IL6 OVOL3 C1QTNF9 SLC22A8 C4orf50 ZG16B DLK2 SOAT2 GPR85 ZAR1L OR10AG1 PIWIL1 MS4A6E FAM209B C11orf96 BTNL2 TNR FGG ARL13A SLC17A8 PRPH2
GPR61 ZNF703 UBXN10 DNAJB13 BCL2L15 GAGE10 ACOX2 GAL3ST2 CRYBB3 CHRNA2 PCDHGA3 URAD COX6A2 POU2AF1 LMOD2 CLEC4F CDH10 CD5L TAT CDK20 TIPE2 SIRPG ANKRD60 CTAGE1 S100Z
ALAS2 SMIM22 CD27 SLC17A1 BIN2 CIB3 CLCNKA SLC36A3 STRC TEX35 CYP3A43 MB BTG4 SLC36A2 MMP10 GOLGA8Q RIIAD1 PDK4 WNT4 LRRC74B TMPPE SLFN12L ORM1 SUN5 KRTAP10-2
SCN3A TYR KCNA7 CASQ1 MGP CARD9 RNF222 GJB6 ARHGEF25 GANC ATXN3 CCNQ CNOT3 TDG UGCG STT3A DYRK1A RGS19 CDIP1 GSTT2 IRF5 PKD1L1 SERPINE3 KCTD21 TGM5
EBI3 ZNF891 CEP290 GFPT2 TMPRSS4 MYLK4 ACAP2 ANKRD18A POLRMT F2RL1 LIN7A ACTL8 APTX RRN3 DAZAP2 LGI4 SARM1 OIP5 PELP1 SMYD3 MPZL3 PFDN6 TARS1 ST6GAL1 ESF1
EYA1 HK2 KCMF1 GNB3 BRWD1 FADS2 NOVA2 NCKAP5 EPS15 COL9A1 GEMIN6

Decreased expression (110):
- SP6 (Sp6 transcription factor)
- SFTPD (surfactant protein D)
- MEI1 (meiotic double-stranded break formation protein 1)
- GNG8 (G protein subunit gamma 8)
- KCNJ8 (potassium inwardly rectifying channel subfamily J member 8)
- SH2D6 (SH2 domain containing 6)
- NGB (neuroglobin)
- NACA2 (nascent polypeptide associated complex subunit alpha 2)
- NANOS3 (nanos C2HC-type zinc finger 3)
- TMIGD3 (transmembrane and immunoglobulin domain containing 3)
- C1orf146 (chromosome 1 open reading frame 146)
- TPH1 (tryptophan hydroxylase 1)
- ISLR2 (immunoglobulin superfamily containing leucine rich repeat 2)
- TMEM213 (transmembrane protein 213)
- LYNX1 (Ly6/neurotoxin 1)
- GRIN2C (glutamate ionotropic receptor NMDA type subunit 2C)
- DIO1 (iodothyronine deiodinase 1)
- TRPM2 (transient receptor potential cation channel subfamily M member 2)
- MROH6 (maestro heat like repeat family member 6)
- ASB15 (ankyrin repeat and SOCS box containing 15)
- CDKN2A (cyclin dependent kinase inhibitor 2A)
- VSTM1 (V-set and transmembrane domain containing 1)
- KCTD12 (potassium channel tetramerization domain containing 12)
- LMNTD2 (lamin tail domain containing 2)
- HLA-DOB (major histocompatibility complex, class II, DO beta)
- ENKUR (enkurin, TRPC channel interacting protein)
- PCDHAC1 (protocadherin alpha subfamily C, 1)
- BCL9L (BCL9 like)
- RSPH10B (radial spoke head 10 homolog B)
- CA5A (carbonic anhydrase 5A)
- CCDC13 (coiled-coil domain containing 13)
- FAM163A (family with sequence similarity 163 member A)
- NKX3-1 (NK3 homeobox 1)
- EXTL1 (exostosin like glycosyltransferase 1)
- XPNPEP2 (X-prolyl aminopeptidase 2)
- GJA4 (gap junction protein alpha 4)
- NTNG2 (netrin G2)
- TNFAIP8L2-SCNM1 (TNFAIP8L2-SCNM1 readthrough)
- ITGA2B (integrin subunit alpha 2b)
- KCNA3 (potassium voltage-gated channel subfamily A member 3)
- WDR12 (WD repeat domain 12)
- SPAG5 (sperm associated antigen 5)
- CAPN6 (calpain 6)
- GALNT13 (polypeptide N-acetylgalactosaminyltransferase 13)
- FABP6 (fatty acid binding protein 6)
- CMTM1 (CKLF like MARVEL transmembrane domain containing 1)
- PNN (pinin, desmosome associated protein)
- ZNRD2 (zinc ribbon domain containing 2)
- DNAJB5 (DnaJ heat shock protein family (Hsp40) member B5)
- KIRREL2 (kirre like nephrin family adhesion molecule 2)
- SNAP25 (synaptosome associated protein 25)
- ACSL6 (acyl-CoA synthetase long chain family member 6)
- TACC1 (transforming acidic coiled-coil containing protein 1)
- MMP9 (matrix metallopeptidase 9)
- PIK3C2G (phosphatidylinositol-4-phosphate 3-kinase catalytic subunit type 2 gamma)
- GNRH1 (gonadotropin releasing hormone 1)
- SUCLA2 (succinate-CoA ligase ADP-forming subunit beta)
- ACTA2 (actin alpha 2, smooth muscle)
- LZIC (leucine zipper and CTNNBIP1 domain containing)
- LIMS2 (LIM zinc finger domain containing 2)
- KLHL31 (kelch like family member 31)
- PPP2R5B (protein phosphatase 2 regulatory subunit B'beta)
- C19orf38 (chromosome 19 open reading frame 38)
- EMILIN3 (elastin microfibril interfacer 3)
- IDUA (alpha-L-iduronidase)
- ANKRD30BL (ankyrin repeat domain 30B like)
- DDX19A (DEAD-box helicase 19A)
- TMSB4X (thymosin beta 4 X-linked)
- NHEJ1 (non-homologous end joining factor 1)
- ARL17A (ARF like GTPase 17A)
- SBNO2 (strawberry notch homolog 2)
- KHDRBS1 (KH RNA binding domain containing, signal transduction associated 1)
- HDAC10 (histone deacetylase 10)
- CRACDL (CRACD like)
- PLK5 (polo like kinase 5 (inactive))
- ATP2B4 (ATPase plasma membrane Ca2+ transporting 4)
- PDLIM7 (PDZ and LIM domain 7)
- GAL3ST1 (galactose-3-O-sulfotransferase 1)
- PDLIM4 (PDZ and LIM domain 4)
- KANK2 (KN motif and ankyrin repeat domains 2)
- ZNF587B (zinc finger protein 587B)
- TRIM22 (tripartite motif containing 22)
- SPNS2 (SPNS lysolipid transporter 2, sphingosine-1-phosphate)
- CPZ (carboxypeptidase Z)
- CSNK2A1 (casein kinase 2 alpha 1)
- CENPV (centromere protein V)
- SURF2 (surfeit 2)
- CTNNAL1 (catenin alpha like 1)
- BCL6B (BCL6B transcription repressor)
- SERPINB1 (serpin family B member 1)
- FBXL5 (F-box and leucine rich repeat protein 5)
- GTSE1 (G2 and S-phase expressed 1)
- COPS7B (COP9 signalosome subunit 7B)
- TMEM234 (transmembrane protein 234)
- RHD (Rh blood group D antigen)
- DRC8 (dynein regulatory complex subunit 8)
- PRSS35 (serine protease 35)
- ATP5MC3 (ATP synthase membrane subunit c locus 3)
- PRP4K (pre-mRNA processing factor kinase PRP4K)
- NHSL3 (NHS like 3)
- BRMS1 (BRMS1 transcriptional repressor and anoikis regulator)
- MCOLN3 (mucolipin TRP cation channel 3)
- ABCC8 (ATP binding cassette subfamily C member 8)
- PLEKHH3 (pleckstrin homology, MyTH4 and FERM domain containing H3)
- CHCHD2 (coiled-coil-helix-coiled-coil-helix domain containing 2)
- ZNF263 (zinc finger protein 263)
- WHR1 (winged helix repair factor 1)
- CDKN2AIP (CDKN2A interacting protein)
- BRI3 (brain protein I3)
- QSOX1 (quiescin sulfhydryl oxidase 1)
